Organism: Homo sapiens
Source: Enrichr library LINCS L1000 Chem Pert
Set type: genes differentially expressed after treatment with a drug or compound
Resource: https://clue.io/

Up-regulated or higher (100):
EI24 PGGT1B ITCH ADM ALDH1L1 CYP2E1 PPIA FRS2 ASCL1 CXCR5 ARB2A ASTN2 PPFIBP2 ID2 CRBN ACO2 TGM1 APOF DCAF11 WSB1 IL13RA1 CARHSP1 HUS1 ARHGAP33 CYP4A11
DMPK CRY2 NALF2 FGA DCAF8 PPP1R7 PLPBP KDELR2 GABBR2 ALDH4A1 KIAA0319L TDRD3 CREB1 TCTA UTP25 CRH DLGAP4 NR0B2 TAX1BP1 CDK13 EN1 CDKN2D AP1S1 DST FAM149B1
ARHGAP35 ELP4 SMC1A ECPAS EBP AK2 PPP2R5D LINC01565 ALG12 RAD50 CLN5 ANGEL2 ABI3BP DBH DPY19L4 RUVBL1 CCL17 DUSP22 ABI2 GALNT10 ZNF148 PGAM1 FUBP1 OR7A5 P4HA2
TANC2 AKT3 CLASP2 OGFRL1 DNAH3 NOLC1 CES1P1 EIF1AX FLT1 KCND3 DSTNP2 ARHGAP19 LHCGR MAPRE3 RTN3 PTBP2 COMMD4 TALDO1 TRAP1 FDFT1 RAC2 PRAF2 NR0B1 CDC45 ADRA2B

Down-regulated or lower (183):
ABCD1, ABHD2, ACOT13, ACTB, ACTR5, ADAM5, ADAMTS9, ADCY1, ADRB3, AHCYL2, ALAD, ALOX12, ALOX12B, AMH, ANKRA2, ANKRD13C-DT, ANKRD27, ANXA3, ANXA5, AP1M2, AP4S1, APAF1, APC2, APP, APPBP2,
ARAP3, ARHGDIB, ARHGEF40, ARIH2, ARL1, ARL2, ARMC8, ARMC9, ARRB2, ASB1, ASNS, ASRGL1, ASS1, ASTN1, ASXL1, ATG9A, ATP2A3, ATP5MJ, ATP6AP2, ATP6V0A1, ATXN2, AURKA, BCKDHB, BCL6, BFSP2,
BTBD7, BTN3A1, CACNA2D1, CD47, CD6, CD84, CD86, CDC123, CDC14A, CDC16, CDH18, CDIP1, CDK5RAP3, CDKL5, CENPA, CENPC, CEP135, CES3, CETP, CHIC2, CHKA, CIAO3, CLDN9, CNIH1, COA1,
COL4A6, COL5A1, COLGALT2, CREB3L1, CUL4B, CYP19A1, CYP2W1, DAXX, DBN1, DDOST, DEGS1, DLX4, DNPH1, DOK5, DPY19L2P2, DRAP1, DUSP3, DYRK1B, EED, EGFR, EIF4EBP1, EIF4G1, ELF5, ELMO1, EML3,
ENOPH1, ERAL1, ERG28, ERI2, ESRRA, FAM215A, FERMT2, FGF18, FGFR2, FIRRM, FOLH1, FRAT1, FRAT2, FUBP1, FUT2, FXYD3, FYN, GABRA5, GAS7, GATA3, GFI1B, GK, GMIP, GMPR2, GNAS,
GNB3, GNPDA1, GORASP2, GP9, GPATCH3, GPLD1, GPR25, GPX7, GRID2, GTF2A1, GTPBP4, GUCA2B, GUCY1A2, H2AC6, H2AC8, H2AZ2, H2BC5, H2BC9, HAL, HFE, HLF, HNRNPC, HROB, IL1B, ITGB5,
JMJD6, KIFBP, KNOP1, LSR, MVB12B, MYL9, NENF, NGRN, NOP14-AS1, NOSIP, OXCT1, PRUNE1, PSME2, PTPRC, RASGRF1, RPN1, SACK1E, SLC35F2, SLC37A4, SMC4, SNCA, SPDL1, STAT5B, TARBP1, TFDP1,
THAP11, TIMM17B, TOR1A, TRAM2, UBE2A, UBE2C, WASF3, ZC2HC1C

Gene list: CPC005 A375 24H-wortmannin-10.0
